Organism: Homo sapiens
Source: Harmonizome dataset Tahoe Therapeutics Tahoe 100M Perturbation Atlas
Set type: drug perturbation
Association: gene-drug perturbation associations by differential expression of gene following drug perturbation
Measurement: gene expression by RNA-seq

Increased expression (100):
IGFBP3, COL6A3, CDH13, NRXN3, ERRFI1, FTH1, CXCL8, TRIO, IL6, EGFR, RND3, AKAP9, FNIP1, SPTBN1, HYCC1, RAI14, F3, PHLDA1, VEGFA, ITGA2, SEPTIN9, HIVEP2, COL5A1, MYH9, SEMA5A,
BACE2, ITGA5, MMP12, HDAC9, VEGFC, AGAP1, RABGEF1, COL7A1, LIMS1, GRB10, EFNA5, LOX, SEC31A, EXOC4, ROBO1, JARID2, SOD2, ZNF638, NDRG1, AUTS2, CDK13, KAZN, LRRFIP1, RAB1A, USP34,
PDXDC1, MYO9A, ESYT2, MACF1, CAPN2, SEPTIN2, SQSTM1, ABL2, CDH11, PALM2AKAP2, KYNU, ANXA5, LPP, MON2, TRPM7, ARHGAP22, ZBTB20, SLC41A2, ZEB2, PLEC, COPA, LMAN1, GCC2, GBE1, ETS1,
ZCCHC7, LHFPL2, GFPT1, ASAP1, HELZ, TNS3, GOLGB1, ZC3HAV1, IMMP2L, HSP90B1, FAM13A, AHNAK, UBC, DIDO1, PYGL, HOOK2, LOXL2, PGK1, C1D, ITPR1, ANTXR2, DNAH11, UMAD1, NOTCH2, ACTN1

Decreased expression (100):
- GAPDH (glyceraldehyde-3-phosphate dehydrogenase)
- MT2A (metallothionein 2A)
- TMSB10 (thymosin beta 10)
- PTMA (prothymosin alpha)
- B2M (beta-2-microglobulin)
- H3-3B (H3.3 histone B)
- SPARC (secreted protein acidic and cysteine rich)
- VIM (vimentin)
- HLA-B (major histocompatibility complex, class I, B)
- RPL11 (ribosomal protein L11)
- NUCKS1 (nuclear casein kinase and cyclin dependent kinase substrate 1)
- MT1X (metallothionein 1X)
- ANLN (anillin, actin binding protein)
- MEF2A (myocyte enhancer factor 2A)
- TPT1 (tumor protein, translationally-controlled 1)
- RPLP1 (ribosomal protein lateral stalk subunit P1)
- PABPC1 (poly(A) binding protein cytoplasmic 1)
- KMT2E (lysine methyltransferase 2E (inactive))
- HNRNPA2B1 (heterogeneous nuclear ribonucleoprotein A2/B1)
- PTN (pleiotrophin)
- RPL26 (ribosomal protein L26)
- SMYD3 (SET and MYND domain containing 3)
- HIF1A (hypoxia inducible factor 1 subunit alpha)
- RPL37 (ribosomal protein L37)
- CCNI (cyclin I)
- HSP90AA1 (heat shock protein 90 alpha family class A member 1)
- LGALS1 (galectin 1)
- PKM (pyruvate kinase M1/2)
- RPS8 (ribosomal protein S8)
- RPS24 (ribosomal protein S24)
- NIPBL (NIPBL cohesin loading factor)
- RPS6 (ribosomal protein S6)
- RPL32 (ribosomal protein L32)
- S100A6 (S100 calcium binding protein A6)
- CHCHD2 (coiled-coil-helix-coiled-coil-helix domain containing 2)
- RPS2 (ribosomal protein S2)
- ZNF395 (zinc finger protein 395)
- COL1A1 (collagen type I alpha 1 chain)
- TOP2A (DNA topoisomerase II alpha)
- RPL35A (ribosomal protein L35a)
- TIMP1 (TIMP metallopeptidase inhibitor 1)
- RPL23 (ribosomal protein L23)
- ZNF292 (zinc finger protein 292)
- RPS23 (ribosomal protein S23)
- HMGB2 (high mobility group box 2)
- PRKDC (protein kinase, DNA-activated, catalytic subunit)
- GNAS (GNAS complex locus)
- EGR1 (early growth response 1)
- RPS5 (ribosomal protein S5)
- IGFBP7 (insulin like growth factor binding protein 7)
- ITGB1 (integrin subunit beta 1)
- CYP1B1 (cytochrome P450 family 1 subfamily B member 1)
- HSPA5 (heat shock protein family A (Hsp70) member 5)
- NFAT5 (nuclear factor of activated T cells 5)
- RPL17-C18orf32 (RPL17-C18orf32 readthrough)
- HMGB1 (high mobility group box 1)
- RPL34 (ribosomal protein L34)
- TFG (trafficking from ER to golgi regulator)
- TOMM7 (translocase of outer mitochondrial membrane 7)
- MTPN (myotrophin)
- TNPO1 (transportin 1)
- RPL18 (ribosomal protein L18)
- PFN1 (profilin 1)
- RAD21 (RAD21 cohesin complex component)
- RPL7 (ribosomal protein L7)
- SERPINE1 (serpin family E member 1)
- WDR45B (WD repeat domain 45B)
- SETD5 (SET domain containing 5)
- TMEM59 (transmembrane protein 59)
- RPLP0 (ribosomal protein lateral stalk subunit P0)
- RPLP2 (ribosomal protein lateral stalk subunit P2)
- MKI67 (marker of proliferation Ki-67)
- PTPN14 (protein tyrosine phosphatase non-receptor type 14)
- RPS13 (ribosomal protein S13)
- NKD1 (NKD inhibitor of Wnt signaling pathway 1)
- STAT1 (signal transducer and activator of transcription 1)
- ATP5F1E (ATP synthase F1 subunit epsilon)
- RPL37A (ribosomal protein L37a)
- PDE10A (phosphodiesterase 10A)
- SUB1 (SUB1 regulator of transcription)
- EIF4G2 (eukaryotic translation initiation factor 4 gamma 2)
- MICAL2 (microtubule associated monooxygenase, calponin and LIM domain containing 2)
- EIF1 (eukaryotic translation initiation factor 1)
- MED13 (mediator complex subunit 13)
- AP2B1 (adaptor related protein complex 2 subunit beta 1)
- JMJD1C (jumonji domain containing 1C)
- S100A9 (S100 calcium binding protein A9)
- RPL12 (ribosomal protein L12)
- LUC7L3 (LUC7 like 3 pre-mRNA splicing factor)
- CXCL3 (C-X-C motif chemokine ligand 3)
- GPCPD1 (glycerophosphocholine phosphodiesterase 1)
- PRKG1 (protein kinase cGMP-dependent 1)
- SCAF11 (SR-related CTD associated factor 11)
- RPS15 (ribosomal protein S15)
- CALM2 (calmodulin 2)
- RPL31 (ribosomal protein L31)
- RACK1 (receptor for activated C kinase 1)
- GARS1 (glycyl-tRNA synthetase 1)
- IGFBP5 (insulin like growth factor binding protein 5)
- PDIA4 (protein disulfide isomerase family A member 4)

Gene set: Rapamycin_SW 1088
Rapamycin perturbation in SW 1088 cell line (Tahoe Therapeutics)
